Organism: Mus musculus (genes given as human orthologs)
Source: Harmonizome dataset GEO Signatures of Differentially Expressed Genes for Gene Perturbations
Set type: gene perturbation
Association: gene-gene associations by differential expression of gene A following perturbation of gene B
Measurement: gene expression by microarray

Increased expression (238):
DMRTB1, FOXA1, SKIL, MBD5, FSCN3, SPATA13, PHF7, SCAMP1, CYP2U1, TATDN3, TCERG1L, CCSER1, SLC5A5, PDGFA, LMX1A, SDC4, NELFA, NUP93, GPAT3, DMKN, NLK, ANXA3, TAX1BP3, CAPN2, PHLDB2,
COCH, DDIT4L, LGALS1, ZER1, LYPD6B, KRT34, PGLYRP1, SH2B3, PRKCH, XPO7, BACE2, KRTAP13-1, DMAP1, SPTB, PLPP3, ABHD3, LPAR6, OMA1, SFN, LDOC1, MYLK4, KIF12, SCN5A, MMP14, EIF6,
STAG2, FUNDC1, LAMA1, COMMD3-BMI1, TBX4, ID2, SEMA6C, DDOST, SNX16, ZDHHC14, SOD3, SLC40A1, CILP, PTPRN2, IL1R1, DDX4, KDM2B, SPTA1, ATG4C, CACHD1, FGFBP1, PDGFRL, SPINK1, PLAC1, HUWE1,
PLK3, SGSM1, ATF1, CABLES1, CALB1, OCIAD1, SLC6A2, SPATA2L, STK31, FRRS1L, H2BC10, CD28, KLF6, ASCL2, H1-2, BTBD17, METAP2, ABLIM2, POP4, NEGR1, FAM3A, EGR3, EDN2, CD180, REPS1,
SOS2, USP40, SLC27A2, BAALC, B3GNT9, RBM41, GLRX2, PLIN2, NAT9, CYP24A1, MED22, PMM2, R3HDM1, CAB39, CCN2, CA2, NETO2, MEX3B, PHC2, PEG10, CRYBG3, DUSP15, PLA2G7, MEP1B, MGLL,
THBS1, UNC13C, HVCN1, GPC6, COL4A5, KPNB1, NOXO1, H19, LPAR4, IRF1, CCNO, FAM227B, NRXN1, CWC22, CDH15, PLG, CALML4, SLC16A12, PHLDA1, JUN, MANSC1, ID3, MYL11, DCAKD, FOLR1,
PPY, ANXA1, JAK3, PREP, DIS3L, LRPAP1, ARG2, TK2, NAALAD2, PLAUR, RPS6, ATP9B, RAPGEF2, CCN1, PROCR, SORT1, ARHGEF26, CFAP97, ZNF560, IFT70B, KRT18, MIDN, MLANA, BHMT, SPESP1,
CYB5D1, APH1B, MYC, PHLDA3, PERP, CDH6, SPEM1, STOX1, GABRA1, CSRNP1, TWIST2, ACYP2, GADD45B, S100A6, NRK, GBX2, CYP2S1, AMOTL2, DPCD, CD8A, ZFAND2A, SNAI1, CYP7B1, POU4F2, INO80C,
NODAL, C1QTNF4, VGLL3, GADD45G, IPO9, DKK1, BDKRB1, CLU, SLC30A2, AUNIP, KRT8, HDGF, TAFA3, NBAS, DCDC2C, HMOX1, HEATR5B, MEIG1, IGF2, GCM1, ID1, SELENOP, CHGB, FAT1, NRG3,
LRRC46, EMC2, SERPINE1, FBP1, SLC25A20, LXN, GJA1, PCDH8, VIT, TINAGL1, LRRN4, MDH1, SLC4A2

Decreased expression (237):
A2M, ABCC1, ABCC4, ABCC9, ACCSL, ACTL7B, ADGB, ADGRG2, ADGRV1, AFDN, AK7, ALDOC, ALG6, AMPD3, ANKRD37, ANO9, APCS, APOBEC3B, ARHGEF17, ARSK, ASB16, ATG7, B4GALNT4, BANF2, BDH2,
BDP1, BHLHE40, BNIP3, CADM1, CBFA2T3, CCDC169-SOHLH2, CCL11, CCND1, CCNG2, CD300LB, CDC14A, CDYL, CEND1, CEP55, CEPT1, CHAC1, CHD6, CHRD, CLDN2, CLDN6, CLYBL, COG5, COXFA4L2, CRABP1, CRADD,
CREBRF, CSGALNACT1, DCTN6, DENND10, DENND5B, DENND6A, DEXI, DHX35, DLD, DNAH1, DPPA5, EGLN3, EGR1, EMB, EMG1, ENTPD4, EPB41L4A, EPHX2, ERAS, ESRRB, ETNK1, EYA2, FASTKD4, FBLIM1, FGF12,
FGF4, FHOD3, FOXC1, FRMD4A, FSTL1, FUT9, FXYD6, GALK1, GAPVD1, GDF2, GJC2, GLI2, GLS2, GNB2, GNG3, GPC3, GPR107, GPR37L1, GRB7, GSTO2, H1-0, HCK, HOOK2, IDI1, IER3,
IFITM2, IFT43, IGF1, IGF2BP2, IGFBP2, IL13, IL1RAPL1, INHBB, KALRN, KIT, KLF15, KLF4, KLRD1, KRT31, LAS1L, LDHB, LEAP2, LIMA1, LRIT2, LRRC2, LRRC34, LSM8, MALL, MANBA, MAP9,
MARVELD2, MCF2, MDGA2, MICAL1, MOCOS, MRAS, MYH1, MYL9, NAB2, NAMPT, NANOG, NDRG2, NFU1, NIPSNAP1, NPEPL1, NPNT, NPTX1, NR0B1, ONECUT2, OOEP, OSCAR, PATL2, PCSK1N, PDCL2, PDK1,
PER2, PFKP, PHYH, PLA2G10, PLAC8, PNPLA2, POLR3G, POLR3GL, POP5, PPP1R14A, PRDM1, PRDM14, PRELID2, PRL, PTAR1, PTX3, PYCR1, RAB13, RAB37, RAB43, RAMP1, RAPGEF4, RBL2, RCOR2, RELCH,
RFESD, RGS14, RHBG, RNF183, RPS23, RPS6KA5, RRAGC, SAMTOR, SERPINA11, SINHCAF, SKA1, SLC11A1, SLC16A3, SLC22A4, SLC47A1, SLC6A15, SLC6A19, SLC7A3, SMARCD3, SMC1B, SPPL3, SSR4, STAG3, STAT4, STAT6,
SULT1B1, SULT1C2, SUZ12, SYCP3, SYNGR4, TBXAS1, TCL1A, TET2, TEX14, TIPE1, TLCD1, TLE5, TMBIM6, TMC2, TMEM256, TPI1, TRAF6, TSSK2, TST, TTI1, TTPA, TUBB2B, UBXN2B, UCP3, UGCG,
ULK2, UQCRC1, USP11, USP13, WDR13, WNT4, ZCCHC3, ZIC5, ZNF263, ZNF398, ZNF768, ZNHIT2

Set: Nanog_KD_GDS1824_134_mouse_embryonic stem cells
Study: GDS1824
Link: http://www.ncbi.nlm.nih.gov/geo/query/acc.cgi?acc=GDS1824
